Organism: Homo sapiens
Source: CM4AI KOLF21J CRISPRi Gene Perturbation Atlas, Harmonizome

Up-regulated genes (265):
A3GALT2, ACADM, ACE2, ACP4, ACR, ADAM21, AICDA, AIDA, ALOX5AP, AMIGO3, AMPD1, ANKEF1, ANTXRL, ANXA8, APBB1IP, APOC4, AQP7, ARHGAP40, ARIH1, ARL5B, ASAH2, ASB18, ATP13A4, ATP4B, B3GALNT2,
BPIFC, BRAT1, BTBD16, BTC, BTNL3, BTNL8, C11orf16, C19orf85, C1orf162, C4BPA, C4orf17, CALHM5, CCDC177, CCDC190, CCDC61, CCDC83, CCIN, CD69, CDC123, CDH26, CDK5RAP2, CELA3A, CEP72, CETP, CFAP107,
CFL2, CGB7, CHRFAM7A, CLEC18C, CLIC5, CMPK2, CMTM5, CNTN6, COQ8A, CRHR1, CSAG1, CSDC2, CTXND2, CXCR4, CXorf58, CYB5B, CYLC1, CYP2C8, DARS2, DBF4B, DBX1, DHX40, DIO1, DLG2, DNAAF1,
DNAH8, DOK2, DRD4, DRG2, DSG1, DUSP8, EMD, EPB41L2, FAF2, FAM178B, FBXO43, FCAR, FGF7, FNDC1, FPR1, FZD1, GABARAPL2, GARIN2, GCSAM, GCSAML, GFI1B, GFRAL, GJB1, GJC2, GLT1D1,
GNAT1, GNL3L, GPC2, GPR20, GRB2, GRK1, GUF1, H3C13, HGD, HRCT1, HS2ST1, ICAM4, IDI2, IFITM10, IGSF9B, IL26, IL2RA, IL31RA, IMPG1, IRGM, ISLR, KCNE1, KCNH2, KHDC3L, KIAA1210,
KLF2, KLK11, KLK15, KLK7, KRT17, LACC1, LHX2, LOC124900192, LOC124901449, LRRC19, LST1, MAP1LC3C, MAPK7, MEIG1, MFAP4, MMP10, MMS22L, MRPL34, MTNR1B, MTTP, MUC19, MYPN, NCAN, NDUFA9, NGB,
NIPAL4, NIT2, NPB, NR5A1, NTRK1, NUBP1, NUGGC, OLIG1, OPRM1, OR2A1, OR52N5, PADI3, PAGE2B, PASD1, PCDHGA9, PFKM, PFN4, PGA5, PHKG2, PLVAP, PNMA5, PNPLA1, POTEI, PRDM1, PRG3,
PRICKLE4, PRKRIP1, PRND, PRSS57, PTPN20, PTPN21, PXK, PXT1, R3HDML, RAB11FIP1, RAX, RBP4, RERGL, RGS12, RGS21, RHOJ, RIIAD1, RNF167, RORC, RP1, RPP14, RXRG, SACK1H, SACM1L, SCN4B,
SCNN1B, SDHA, SEC14L5, SECISBP2, SELE, SEMG1, SERPINB8, SIDT1, SLC17A8, SLC22A13, SLC26A9, SLC29A2, SLC2A5, SMOC2, SMPD1, SOAT2, SOFU1, SPAG6, SPATA31E1, SPDEF, SPDYC, SPDYE9, SPINK1, SPINK14, SSTR4,
ST6GAL1, STRA8, SVOP, TAS1R1, TBPL2, TCIM, TCN1, TECTB, TEX19, TEX26, TEX38, TGM3, THEMIS, TLR8, TMCO2, TMEM132D, TNFSF15, TNFSF8, TOR3A, TP53AIP1, TPPP2, TSPAN1, UBE2NL, UCP3, UNC45B,
USP24, USPL1, UTF1, VCX, VMO1, VSTM2L, WDR31, WFDC6, XXYLT1, ZNF16, ZNF254, ZNF648, ZNF726, ZNF804B, ZPR1

Silenced gene: PARP6
